# BRD-K20986251_BL-076_MCF7_6.0_h_10.0_um

Organism: Homo sapiens
Source: Harmonizome dataset LINCS L1000 CMAP Signatures of Differentially Expressed Genes for Small Molecules
Set type: small molecule perturbation
Association: gene-small molecule associations by differential expression of gene following small molecule perturbation
Measurement: gene expression by L1000 assay

Increased expression (9):
- BLNK (B cell linker)
- CAV1 (caveolin 1)
- IGF2BP3 (insulin like growth factor 2 mRNA binding protein 3)
- PBX3 (PBX homeobox 3)
- EXT1 (exostosin glycosyltransferase 1)
- NR3C1 (nuclear receptor subfamily 3 group C member 1)
- KRT15 (keratin 15)
- JCHAIN (joining chain of multimeric IgA and IgM)
- SRGN (serglycin)

Decreased expression (8):
IFRD2 NR2F6 CYB5A RPS11 RAB5IF PRR7 JPT1 CDH3
